Set: N6-Methyladenosine Regulates Remodeling Hec-1-A Seq Rna Nuclear GSE140560 1
Species: Homo sapiens
Database: Enrichr library RNAseq Automatic GEO Signatures Human
Study: GSE140560
Set type: genes differentially expressed between conditions of a GEO RNA-seq study

Up-regulated or higher (250):
PIF1, NBPF14, GSTP1, LMO7, UTRN, FOSB, ST6GALNAC5, CENPF, HEG1, ASPM, KIRREL1, HNRNPA2B1, CGN, ARK2C, NRP2, RUNX1, WTIP, PADI3, SLC2A1, HSPG2, U2AF1, PCNX4, SEMA3C, SERPINA1, PLEC,
AP000769.1, ATXN3, KIF14, NIBAN2, MAP3K5, FAM20C, YPEL4, KLF15, ARHGAP11B, ADGRG6, FGFR2, NOPCHAP1, NUSAP1, PER3, NKTR, SAMD9, AOPEP, CH507-42P11.8, KIF23, CDCA2, SRGAP3, MAML2, STING1, FAR2P1, NEBL,
DLEU1, DST, RARG, CKAP2, THRB, NQO1, AMOTL2, ESPL1, SYNE1, ZNF274, ABL2, MAP3K1, DYNC2H1, STK17B, AURKA, SMAD6, NHSL1, GCNT1, CITED2, PDXK, MBNL2, AP3S1, CFH, ZNHIT6, CDK14,
RND3, ERBIN, EHBP1L1, WWC2, BDNF, MYO18A, DUSP4, ITGB2, DUSP1, TAF15, TGFBR3, AMOT, KIF18A, CRIM1, FAM3C, HMGCS1, ANLN, SYNE2, RALGPS2, IRS2, MIPOL1, SCAI, RP11-124L9.2, PCLO, ATF7IP2,
LTBP3, EMP1, FAM241A, HMMR, CEP70, PLS3, CLIP4, RBMS2, PTTG1IP, ATP10A, GLS, P3H2, MYOF, IGFBP3, KIF20A, COL12A1, TNS3, NCAPD2, USP17L11, CNTNAP3, PLK2, CCNF, PCDH1, MAP3K14, DGKH,
TPX2, JUN, PLA2R1, FSTL1, FN1, ENC1, RASAL2, SCNN1A, NTN1, SLC16A3, MYEF2, SPTBN2, GDA, CCND1, TNS4, F2R, CCN1, IRS1, FAT4, SCD, PRKCA, AHNAK, SMC4, RGS3, ZNF462,
MINDY2, THBS1, AMIGO2, PRC1, ARHGAP11A, RBM23, TRIM29, EGR1, TEAD1, ST3GAL1, SCARA3, TOP2A, ARHGEF28, C22orf46P, FRK, UACA, ERRFI1, MLKL, CENPE, ANXA1, SETD5, GLI2, TBC1D2, SAT1, RBMS3,
FOS, PCDH7, ARRDC3, SSH2, ARL6IP1, CDH2, C5, PCSK9, ARHGEF17, GARNL3, AXL, COBL, SHISA9, MACC1, VCAN, LRRTM2, NR4A1, ROR1, KRT13, ADAMTS15, CDKN2AIP, DPYD, CNTNAP3B, AJAP1, VSIR,
SLC16A5, DLGAP5, PODXL, SEMA3B, PLXND1, TROAP, CDK5RAP2, KALRN, PDE9A, ANKRD20A19P, SH3BP4, SMOC2, ARHGAP23, FUS, MPRIP, ZFAND5, CPVL, VEPH1, PAX2, ZNF608, L1CAM, STRA6, CHST3, TGM2, WSB1,
KIF11, KPNA2, CNTRL, TFPI2, EZR, SEMA6B, SMG1P7, ADGRF1, ST6GAL2, SRGAP2, PLCB4, MIR1915HG, PTPRJ, DEPDC1, SOX6, HJURP, PTPRU, CCN2, CCNB1, KLK10, PRRT3, MKI67, PIEZO1, CDKN2B, MPDZ

Down-regulated or lower (250):
ENO1, MVP, ABCA3, UBC, RPS18, KCNJ16, MICAL2, CAPN2, PDP1, RPL27, STK32A, PRNP, LRPAP1, AKAP12, RPS10, SNRK, MT-ND5, IER3, CANX, CXCR4, SERPINA3, TRAP1, ADGRL2, IQGAP1, POR,
HYOU1, S100A6, RPL18, WNT7A, ACTG1, CYBA, GANAB, SPTBN1, SH3TC2, BAG6, TMED10, ATXN1, TMPRSS4, HSP90AA1, CD24, PSD3, AHNAK2, HSP90AB1, NRP1, LGALS3BP, MLLT3, RPS11, ITGA6, SDC4, FTL,
HAS3, RPL31, MT-CO1, LAMB3, PPEF2, EIF3L, P4HB, NACA, CREB5, EEF1G, MT-ND4L, SHMT2, RPS17, UBR4, MACF1, ST13, DCBLD2, NDRG1, RPL7, MT-ATP6, MT-CO2, RACK1, WSCD1, RPL15, MET,
CDC42BPB, RPL5, NFIB, RAPGEF3, EIF4A1, SNX9, SLC38A2, OS9, TM4SF19, RPL13, MT-ND4, NARS1, RPL3, SLC1A5, VCL, MYH15, GTPBP2, SND1, ADAMTS9, NRSN1, RHOB, PRSS23, HMGA1, JAG1, MKNK2,
CD22, PPIB, SCEL, ENDOD1, LCP1, HSPA8, RPS7, RPL6, GAPDH, CLGN, ATP1A1, SNTB1, RPS20, LSR, ITPR3, ACSL1, ASPH, MGAT5, DSP, QARS, VAT1, RPN1, NT5E, MT-CO3, SLC26A2,
MSN, EEF1A1, RESF1, PTPRD, TRPS1, ATP9A, NOMO2, FLNA, SPP1, SALL1, ETV5, ARHGAP26, SLC7A11, CAP1, TES, SH3KBP1, TNC, SEMA6A, EIF4B, TXNDC5, HDLBP, RPL13A, LAMC2, HTRA1, OGT,
B3GNT3, PLCG2, LYST, APOL6, RPL19, THSD7A, ITGB1, DIAPH1, AFAP1L1, RPL24, TPI1, SEMA4B, GDF15, BSG, RNF187, TAPBP, OCIAD2, POU3F3, SYT13, EEF2, EPPK1, FMNL2, ANXA3, HLA-C, SRC,
XBP1, MYL6, ITGA3, ESYT2, AC090094.1, EEF1B2, RAPGEF5, MT-CYB, NIBAN1, PAX8, TLE3, THSD4, PODXL2, COL4A4, DOCK4, RPL8, RPS3A, SLPI, ACTB, AMOTL1, VEGFA, RPS5, CLDN4, CA12, CAPN1,
DYNC1H1, PSAP, SPON1, PIGR, AKR1C3, KRT18, RPS15A, EDEM1, IRAK1, VLDLR, RPS27A, B2M, CTSB, CD44, CLDN1, MAVS, CCT3, PYGB, ERFE, KMT2A, BTAF1, RPS4X, RPS6KA2, RPLP0, TMBIM6,
MT-ND2, SLC38A1, NOP53, RPL9P8, EIF3D, CCT5, RTN3, TXNRD1, LAMC1, ATP11A, RPS23, DNAH1, RPL29, RPL26, CMTM7, PABPC1, SPINT2, DPP4, COL4A3, RPS6, PTPRF, MYH9, DSCAML1, MT-ND1, YWHAE
